Organism: Homo sapiens
Source: Enrichr library LINCS L1000 Chem Pert
Set type: genes differentially expressed after treatment with a drug or compound
Resource: https://clue.io/

Up-regulated or higher (43):
BCAT2, TAF1A, TAF7L, EI24, ERBB2, ITGB3, ASGR2, ZNF586, WASHC3, C4BPA, ALDOB, HLA-DMA, ASH1L, CPT1A, DPF2, LST1, NOX4, ODR4, CALU, EPS8L1, IDH2, ITCH, CXCR4, ACO2, NPM1,
SKP1, DTX2, WDR26, NRG1, DHRS12, TLR5, C1orf116, KCNH6, TAX1BP1, DDX27, SORBS3, BRCA2, LINC01565, PLCB3, STK10, IMPG1, DNAH6, PMPCA

Down-regulated or lower (52):
- ACSBG1 (acyl-CoA synthetase bubblegum family member 1)
- ALX3 (ALX homeobox 3)
- ARPC5 (actin related protein 2/3 complex subunit 5)
- ASGR1 (asialoglycoprotein receptor 1)
- ATP6V1D (ATPase H+ transporting V1 subunit D)
- CASP3 (caspase 3)
- CCNH (cyclin H)
- CD209 (CD209 molecule)
- CDC42 (cell division cycle 42)
- CEP97 (centrosomal protein 97)
- CLEC7A (C-type lectin domain containing 7A)
- CLINT1 (clathrin interactor 1)
- CR2 (complement C3d receptor 2)
- CRK (CRK proto-oncogene, adaptor protein)
- CTTN (cortactin)
- DBH (dopamine beta-hydroxylase)
- DPP6 (dipeptidyl peptidase like 6)
- EED (embryonic ectoderm development)
- EFCAB14 (EF-hand calcium binding domain 14)
- EIF5A (eukaryotic translation initiation factor 5A)
- EPRS1 (glutamyl-prolyl-tRNA synthetase 1)
- EPS8L2 (EPS8 signaling adaptor L2)
- FBXO11 (F-box protein 11)
- FERMT2 (FERM domain containing kindlin 2)
- FKBP1A (FKBP prolyl isomerase 1A)
- GART (phosphoribosylglycinamide formyltransferase, phosphoribosylglycinamide synthetase, phosphoribosylaminoimidazole synthetase)
- GNPAT (glyceronephosphate O-acyltransferase)
- GPR161 (G protein-coupled receptor 161)
- HBB (hemoglobin subunit beta)
- HNRNPH2 (heterogeneous nuclear ribonucleoprotein H2)
- IARS2 (isoleucyl-tRNA synthetase 2, mitochondrial)
- KNG1 (kininogen 1)
- MSH6 (mutS homolog 6)
- MVB12B (multivesicular body subunit 12B)
- NR2E3 (nuclear receptor subfamily 2 group E member 3)
- NR4A2 (nuclear receptor subfamily 4 group A member 2)
- PDE4DIP (phosphodiesterase 4D interacting protein)
- PLEKHH3 (pleckstrin homology, MyTH4 and FERM domain containing H3)
- PPP1CA (protein phosphatase 1 catalytic subunit alpha)
- PROS1 (protein S)
- PRP4K (pre-mRNA processing factor kinase PRP4K)
- PTMA (prothymosin alpha)
- RBM6 (RNA binding motif protein 6)
- RPL39L (ribosomal protein L39 like)
- SEC61A2 (SEC61 translocon subunit alpha 2)
- SHB (SH2 domain containing adaptor protein B)
- SMNDC1 (survival motor neuron domain containing 1)
- SNTB2 (syntrophin beta 2)
- TENT4A (terminal nucleotidyltransferase 4A)
- TRAPPC6A (trafficking protein particle complex subunit 6A)
- TUBB6 (tubulin beta 6 class V)
- UBE3C (ubiquitin protein ligase E3C)

Gene list: CPC008 VCAP 24H-ncgc00165208-01-10.0
